# CPC007 HA1E 24H-ncgc00165289-01-10.0

Organism: Homo sapiens
Source: Enrichr library LINCS L1000 Chem Pert
Set type: genes differentially expressed after treatment with a drug or compound
Resource: https://clue.io/

Up-regulated or higher (60):
ADA, ADRA1A, ALG12, APAF1, APOE, APOF, ATP2B2, BAZ2A, CASP1, CCND2, CDK10, CDK17, CEP104, CIB2, CMC2, CRELD2, CTRB2, DLEC1, E2F2, ECEL1, EDRF1, EI24, ELF5, FCER1G, GCLC,
GYS1, H2BC4, HDAC6, HERC6, HTR3A, IDUA, IL16, IMPG2, ITGA2B, ITSN1, KAZALD1, LMO4, MAB21L1, MAGED2, MAP2K2, MEIS3P1, MEST, MT1G, MTMR7, NBR1, NCR3, ODR4, P4HA2, PGRMC1, PRPF18,
RAD50, TAF1A, TAOK2, TGFB2, TGFBR2, UBE2C, ZNF443, ZNF512B, ZSCAN12, ZZEF1

Down-regulated or lower (99):
ADCY2, ADGRE3, AIMP1, AKR1C1, AKT1, AKTIP, ALDH18A1, ARHGAP26, ARID5B, ARPP19, ARTN, ASAH1, ATP6V0A1, B3GALT1, BLK, BNC2, BORA, C6orf62, CALM1, CD3E, CD58, CDC14B, CDH4, CDK16, CDS1,
CEP97, CLEC5A, COCH, COPS8, CRB1, CSGALNACT2, CTRL, CYP4B1, DCP1A, DYRK1B, ELAC1, ELOVL6, ENPP1, ERGIC3, FBXO9, FKBP14, FLAD1, FMO2, FN1, GAPDH, GMNN, GNAT1, GTF2E2, IER3IP1, IGFBP1,
IGFBP2, IL22RA1, IQGAP1, ITGA2, ITIH4, KCND3, KIAA0485, KLHL22, KLHL35, LOC100170939, LRRC41, LSR, LYST, MAPKAPK2, METTL4, MNT, MPC1, MYL9, MYO10, MYO1F, NENF, NOC2L, NPAS2, NPM1, NPR2,
NUS1P3, ODAD2, PDIA6, PIP4K2B, PPFIBP2, PPIA, PRKCI, PSMD9, PTPN21, RADX, RECK, RGS10, RPA1, RPAP1, SHB, SPAG7, STAMBP, STK38, TAF6, TGFBR2, TM9SF1, TMED10, TP53BP1, XBP1
